# Increased drug resistance in NOZ, Gemcitabine 10 µM

Organism: Homo sapiens
Source: BioGRID ORCS
Library: Brunello (human) (CRISPRn, knockout, Cas9)
Format: Pool, positive selection
Genes scored: 210
Analysis: MaGeCK
Study: Xu S (2019), PMID 31792210

Phenotypic readout: cell proliferation

Hits (210):
DCK TP53 ELP5 ELP1 OGN DENND5B HSPA8 PCBD1 EIF3I PTEN ELP2 SYNCRIP ELP3 EIF2B3 KDM6A TMEM45A ITIH3 ELP6 ADAMTS2 ELP4 EZH2 DHX9 CDKN1A BID RPL26
SPACA5 ALDOA ZNF550 NEK3 PLA2G2A PGAM1 TSEN2 PRELID1 TAF1C EIF2B4 ELAC2 RAB1B SMIM29 RPS5 BRICD5 C9orf163 SPINT2 ILF3 RNF11 LAMTOR2 NOL10 LYRM1 NGB NFE2 PDLIM5
RNF4 ACTG2 CDC25A IQSEC3 DLL4 ZKSCAN2 KCNK13 CORIN PHB1 TIMM10B MSI2 PEF1 RAB26 DCAF7 DPH3 MID1IP1 DSP HNMT LYRM9 COPG1 TKT DNASE2B GABRG1 DSC3 IRAK1
HSD17B8 TRAK2 CD320 OR13C2 ZNF268 ACTL6A AKR1A1 TRMT5 ALKBH4 EMG1 GPR157 SIRPB2 ACBD6 WDR36 GABRR3 MRC1 MZT2A PEX26 BTN3A1 PRM2 TIPE3 NAPSA UQCRC1 HNF1A NDUFB10
SNRPN IDO1 SDC3 RPS6KA3 RELN RTTN RTL6 MAPK3 SCML2 SLC2A1 RPP21 TCL1A CYP1A2 PPARD TNFRSF17 SAMM50 NTRK1 TSPYL6 ANO5 NOP16 TLX3 KRTAP10-8 SMG8 ACOT11 POFUT2
FBXL9P DHRS4L1 SNRNP25 SPINK8 HEATR1 KLHL27 KLHL25 FEZ1 S100G C9orf85 IRF5 KRTAP21-3 SCGB1A1 ATP13A2 SCN9A RUSC1 HFE PGCKA1 RNF152 TSPO2 XIRP1 GPX6 SPP1 GRN SOX10
PKN3 FNBP1 C4BPA DIRC1 OR14I1 ZNF423 FAM241B FBXW10 PIGH LINC02903 ALDH1A1 B3GAT1 APOC3 UGT1A1 RHOBTB1 OR2G6 ACD CHDH QRFPR PGPEP1 CSRP3 UEVLD UQCR10 SULT1B1 CLDN12
KCNJ16 MAGEB18 SLC22A16 ODAM VAC14 WARS2 SPDYE4 ERI3 RPS16 TENT5B GNA13 OR2V1 CD69 GPR3 UCHL1 ZNF814 RBFOX3 RNF150 RDH16 GAK ADAM20 SNX13 THAP3 ZNF491 SYNGR4
KMT2C SPMIP5 CASP8 CR1 XKRY C11orf16 LPAR5 USP43 OR4N2 PMS2

Cells: NOZ (Gall Bladder Cancer Cell Line)
Setup: Drug Exposure, 14 Days, Gemcitabine 10 µM
Phenotype: response to chemicals
